Gene list: nystatin-2500
Species: Homo sapiens
Database: Harmonizome dataset CMAP Signatures of Differentially Expressed Genes for Small Molecules
Set type: small molecule perturbation
Association: gene-small molecule associations by differential expression of gene following small molecule perturbation
Measurement: gene expression by microarray

Increased expression (99):
ACSBG2, ACSM1, ADCK2, AFDN, AGRN, ALDH4A1, ANXA2P3, AQP9, ARHGAP44, B3GALNT1, CABP2, CAMKK2, CAND2, CCL4, CD70, CDK20, CDO1, CFAP410, CFAP45, CHI3L1, CIITA, CLEC4E, CMAHP, CNNM4, CRMP1,
CTNNA1, CTSZ, CXCL2, CXCL3, CXCL6, DCT, DHRS12, EMP1, EPHA4, FAM215A, FGFBP1, FTH1P5, GNA11, H3C8, HEYL, HOXA1, IGHG1, IL1B, INO80B, JAK3, KCNQ1, KLF3, LILRB3, LIMK1, MAPK8IP3,
MARCKS, MCM3AP, MIOS, MMP14, MMP19, MMP9, MOBP, MRPS12, MXD4, NCKAP1L, NIPAL2, NTRK2, NUP88, OMG, PAFAH2, PAIP2B, PBXIP1, PDE4DIP, PDZK1IP1, PIP, RAB11B, RASAL2, RASGRP2, RASL11B, RELN,
REPS1, RFX2, ROM1, RXRB, SEMA4G, SLC16A3, SLC16A4, SLC35F5, SMAD3, SNCA, SORBS2, SPP1, SRC, SSH3, STARD13, TET3, TIMP2, TK2, TONSL, TRBC1, USP5, WAPL, ZNF749, ZNF778

Decreased expression (100):
- ACTR3B (actin related protein 3B)
- MBOAT2 (membrane bound glycerophospholipid O-acyltransferase 2)
- IRF7 (interferon regulatory factor 7)
- UNC119 (unc-119 lipid binding chaperone)
- COQ6 (coenzyme Q6, monooxygenase)
- GRIP2 (glutamate receptor interacting protein 2)
- RAB13 (RAB13, member RAS oncogene family)
- CROT (carnitine O-octanoyltransferase)
- PROCR (protein C receptor)
- CELP (carboxyl ester lipase pseudogene)
- RAB33A (RAB33A, member RAS oncogene family)
- PLCD1 (phospholipase C delta 1)
- JMJD4 (jumonji domain containing 4)
- CDK3 (cyclin dependent kinase 3)
- CCDC85C (coiled-coil domain containing 85C)
- DDN (dendrin)
- KIFC3 (kinesin family member C3)
- SARS2 (seryl-tRNA synthetase 2, mitochondrial)
- FLVCR2 (FLVCR choline and putative heme transporter 2)
- DNAJA4 (DnaJ heat shock protein family (Hsp40) member A4)
- NSUN6 (NOP2/Sun RNA methyltransferase 6)
- TCTN2 (tectonic family member 2)
- BTBD2 (BTB domain containing 2)
- TSPAN2 (tetraspanin 2)
- ZNF276 (zinc finger protein 276)
- AIPL1 (AIP like 1 HSP90 co-chaperone)
- PFN2 (profilin 2)
- IDI2-AS1 (IDI2 antisense RNA 1)
- CCDC106 (coiled-coil domain containing 106)
- ZBTB16 (zinc finger and BTB domain containing 16)
- AEN (apoptosis enhancing nuclease)
- AHDC1 (AT-hook DNA binding motif containing 1)
- NOD2 (nucleotide binding oligomerization domain containing 2)
- GAREM1 (GRB2 associated regulator of MAPK1 subtype 1)
- UPK3A (uroplakin 3A)
- AIRE (autoimmune regulator)
- DGKG (diacylglycerol kinase gamma)
- GEMIN7 (gem nuclear organelle associated protein 7)
- APOBEC1 (apolipoprotein B mRNA editing enzyme catalytic subunit 1)
- ENTPD7 (ectonucleoside triphosphate diphosphohydrolase 7)
- TSNAXIP1 (translin associated factor X interacting protein 1)
- XYLT2 (xylosyltransferase 2)
- SOX12 (SRY-box transcription factor 12)
- BCAS3 (BCAS3 microtubule associated cell migration factor)
- XDH (xanthine dehydrogenase)
- TNFSF4 (TNF superfamily member 4)
- SNX29P2 (sorting nexin 29 pseudogene 2)
- FOXO4 (forkhead box O4)
- FES (FES proto-oncogene, tyrosine kinase)
- LIN7B (lin-7 cell polarity scaffold B)
- TSPAN13 (tetraspanin 13)
- TIAM2 (TIAM Rac1 associated GEF 2)
- SIGLEC15 (sialic acid binding Ig like lectin 15)
- PYGB (glycogen phosphorylase B)
- FGL2 (fibrinogen like 2)
- IL24 (interleukin 24)
- SENP7 (SUMO specific peptidase 7)
- EXD3 (exonuclease 3'-5' domain containing 3)
- BTBD8 (BTB domain containing 8)
- VASH1 (vasohibin 1)
- SNX15 (sorting nexin 15)
- IFI6 (interferon alpha inducible protein 6)
- A1CF (APOBEC1 complementation factor)
- TBC1D19 (TBC1 domain family member 19)
- ERMAP (erythroblast membrane associated protein (Scianna blood group))
- ZNF528 (zinc finger protein 528)
- DRC9 (dynein regulatory complex subunit 9)
- ERN2 (endoplasmic reticulum to nucleus signaling 2)
- MAK (male germ cell associated kinase)
- INO80D (INO80 complex subunit D)
- SLC66A1 (solute carrier family 66 member 1)
- PNOC (prepronociceptin)
- AGPAT3 (1-acylglycerol-3-phosphate O-acyltransferase 3)
- GPR27 (G protein-coupled receptor 27)
- GCNT2 (glucosaminyl (N-acetyl) transferase 2 (I blood group))
- HSPB8 (heat shock protein family B (small) member 8)
- GRPR (gastrin releasing peptide receptor)
- DOK5 (docking protein 5)
- VSIG10 (V-set and immunoglobulin domain containing 10)
- TM7SF2 (transmembrane 7 superfamily member 2)
- OR7E47P (olfactory receptor family 7 subfamily E member 47 pseudogene)
- PSKH1 (protein serine kinase H1)
- WDR62 (WD repeat domain 62)
- GPR19 (G protein-coupled receptor 19)
- POLL (DNA polymerase lambda)
- CD34 (CD34 molecule)
- MADCAM1 (mucosal vascular addressin cell adhesion molecule 1)
- LZTS3 (leucine zipper tumor suppressor family member 3)
- MAGIX (MAGI family member, X-linked)
- SLC12A9 (solute carrier family 12 member 9)
- IFT56 (intraflagellar transport 56)
- ATP8B2 (ATPase phospholipid transporting 8B2)
- B9D2 (B9 domain containing 2)
- PPP2R3B (protein phosphatase 2 regulatory subunit B''beta)
- EFNA3 (ephrin A3)
- MX2 (MX dynamin like GTPase 2)
- P2RY6 (pyrimidinergic receptor P2Y6)
- THOP1 (thimet oligopeptidase 1)
- ADAMTS5 (ADAM metallopeptidase with thrombospondin type 1 motif 5)
- MEGF8 (multiple EGF like domains 8)
